# BRD-K41729242

Organism: Homo sapiens
Source: Harmonizome dataset LINCS L1000 CMAP Chemical Perturbation Consensus Signatures
Set type: small molecule perturbation
Association: gene-small molecule associations by differential expression of gene following small molecule perturbation
Measurement: gene expression by L1000 assay

Increased expression (209):
LONP1, GDF15, IARS1, ARHGAP32, P4HB, DDIT4, SEL1L3, CARS1, CDC37, SHMT2, BCL6, RPL36AL, CORO7, TIMM44, SLC2A9, TNIK, ETS2, ST8SIA4, HEBP2, UGT2B28, ADPRH, IL36R, MARK2, CEBPB, KRT76,
ADAMTS3, DNMT1, HYDIN, NFKB2, LPP, ETV6, COXFA4L2, DNAJC10, CAPN6, UPP1, SIGLEC9, CHM, TFPI2, TPD52L2, JAKMIP2, RBMS2, HIPK2, ARHGEF28, TTLL4, STC2, AHNAK, RAI14, STRN, MAFG, YWHAH-AS1,
TMCC1, GPR31, FRY, IGFBP3, NFKBIE, ASH1L, RAC2, RELB, PTPN1, CD37, P2RX7, CLEC16A, XPOT, OR12D2, ACSM1, TNFSF8, CBS, ICAM1, SERHL2, CHRNA9, KLF6, HACD3, BHLHE40, SDC4, CSH1,
CDC42BPA, CD101, N4BP3, RNF216, ZC3H7B, ATXN2L, NFE2L3, GH1, ARHGEF10, EIF3B, KSR1, ABCF2, PGF, VARS1, AKAP12, HOMER3, NR1H4, TRIB3, DPM2, SLC7A1, COBL, PPIB, TCHH, PUS1, PRNP,
RPL4, AP3D1, IGF2R, DDX21, FASN, UBE2H, YARS1, RAB3D, BID, TGFA, GRB10, NFIC, GALE, SPTBN5, MYOG, MAGI1, CUX1, RGS17, SMU1, NFKB1, TPTE, ENPEP, DUSP1, KRT2, CSTB,
CRHR2, GRPEL1, MYC, SLC17A3, HSPA9, EIF4EBP1, UTRN, HLCS, MCPH1, GJB3, BMP2, MARS1, ACACA, PUM3, GATAD2A, ERBB3, PIK3R5, METTL25B, RPL8, CBL, PTPRB, USP34, SH3BP2, CELSR1, SPHK1,
SLC6A14, GLB1L2, NOP53, CTAGE9, CALCRL, PDPR, SPPL2B, TNFSF15, GTF2F2, UGGT2, PI15, ATP13A1, CD300C, PDCD11, MFNG, NOLC1, DNMBP, STRA6, IPPK, PLOD1, ZNF787, BOP1, UBXN7, CLIP1, FBN2,
RIPK4, AK2, MIA, FLNB, EEA1, LSR, CLDN6, TNFRSF12A, GOSR2, GLUD2, NFX1, HPN, TNPO1, TLE3, ZNF215, DDR1, UGGT1, HIVEP1, LTBR, YAP1, AFF4, CYBA, FARP1, MAST4, LHCGR,
PRKAG2, ISYNA1, TRHR, CD63, APLP2, OR7C2, KCTD20, ZFAND3, ART3

Decreased expression (243):
H2BC21, TYMS, AURKA, NDC80, PSRC1, S100A13, UBE2C, RACGAP1, RRM2, TOP2A, UFSP2, CCNB1, KIFBP, CDKN3, CDK1, TAGLN, PTTG1, IMPA1, AKAP10, KIF11, HPF1, VAPA, RDH14, TMEM11, GLT8D1,
PSMG2, GINS1, ZBED5, PRPSAP2, PNMA1, HLTF, NSL1, HMGB2, FADD, TMCO1, TENT4A, RALGAPA1, TYW2, PPP4R1, CMC2, MSH6, TRMT5, CENPF, SLC25A4, STX8, TOMM70, CCNB2, AURKB, CASP3, SNRPG,
PCNA, ASTE1, CRNKL1, CDC20, KIFC1, C5orf15, BTN3A1, HMMR, MBIP, CERK, PSME1, CEP192, DNAJC15, MYL12B, ASPM, SNRNP35, CBR4, RECK, POLD3, FKBP3, SLC35A5, CDS2, NME7, CCN5, MBNL1,
DDHD2, TAF11, TMEM14A, BTN3A3, LIPT1, SKP2, VBP1, TRIAP1, ZWINT, ECM2, THOC1, NSG2, GINS2, GCA, PBK, ECI2, SUCLG1, H2AX, IFT25, FAM111A, LDHA, DPYSL3, COPS3, S100PBP, METTL18,
THYN1, SACM1L, EXOSC9, PTGIS, ALDH3A2, GTPBP8, METTL4, NGLY1, COIL, TMEM106C, TTC33, FBLN1, VRK1, FAHD2A, NPPB, XCL1, MMD, TTK, COPS4, FASTKD3, ASH2L, PPP2R5C, AOC3, UQCRB, VDAC3,
PRC1, SGCB, CDCA8, SAC3D1, UNG, P4HA1, C1D, MOB1A, NDP, GAS1, GOLPH3L, PIGK, GLRX5, OTULINL, HACD2, GEMIN2, MAD2L1, BDH2, PCYOX1, UNC50, IFNG, CCNE2, MTARC2, ADIRF, AK1,
MRPL22, RANBP6, TCEAL1, RBBP7, GMNN, LHPP, C1R, XPO1, PPFIA1, RBM22, SNRNP27, HMGN3, ZNF813, UBE2L6, POP4, RAE1, KPNA2, SRP54, MED7, RNF139, TTC1, SLC4A1AP, CLASP2, WDCP, WDR70,
TMEM165, HMGN4, LPIN2, COQ3, BST2, TUBB4A, LUM, GCH1, LY6G6D, STMN1, ITGB3BP, IRF2, LRRN3, GAL3ST4, KIF3C, H1-2, SRSF5, PSMA6, MSL1, H2AZ1, KIF2C, PPP1R12A, GMPR, RNF34, ZNF302,
DCN, CCL8, CDKN1B, GPATCH1, SYNRG, LIN7C, FEN1, STMN2, MMP2, BIRC5, FAM162A, THRA, DEDD, PCMT1, BTN3A2, TMEM35A, GZMB, AKAP7, MAT2B, IFT22, PLA2G2A, KCNA5, MROH7, CAT, PANK2,
GSTM4, GTSE1, DDO, ING2, PSMD7, PTPRA, MGAT2, KIF20A, PLA2G1B, TPM1, POU3F4, FAAP24, NUP37, MUL1, C1orf50, TSNAX, SRSF3, RAB33B
